BRD-K69516039_-666_VCAP_24.0_h_10.0_um
Homo sapiens, Harmonizome dataset LINCS L1000 CMAP Signatures of Differentially Expressed Genes for Small Molecules

Set type: small molecule perturbation
Association: gene-small molecule associations by differential expression of gene following small molecule perturbation
Measurement: gene expression by L1000 assay

Increased expression (27):
HMGCS1 IGHD MLPH IGHM 1060P11.3 IGKC IFI6 ZNF91 ZSCAN18 HERPUD1 LXN XBP1 FUT8 NUCB2 DHCR7 SCD CD36 AACS NPDC1 MSMO1 EPCAM TFF3 TFF1 CD24 IGKV4-1
DDX3Y PPIB

Decreased expression (24):
- ATAD2 (ATPase family AAA domain containing 2)
- CA2 (carbonic anhydrase 2)
- CCNE2 (cyclin E2)
- CD52 (CD52 molecule)
- CENPU (centromere protein U)
- CEP57 (centrosomal protein 57)
- DCK (deoxycytidine kinase)
- FGFR3 (fibroblast growth factor receptor 3)
- GINS1 (GINS complex subunit 1)
- GPRC5A (G protein-coupled receptor class C group 5 member A)
- HOPX (HOP homeobox)
- IL13RA1 (interleukin 13 receptor subunit alpha 1)
- MMP10 (matrix metallopeptidase 10)
- MMP12 (matrix metallopeptidase 12)
- PBK (PDZ binding kinase)
- PCNA (proliferating cell nuclear antigen)
- PSD3 (pleckstrin and Sec7 domain containing 3)
- RAD51AP1 (RAD51 associated protein 1)
- RAI14 (retinoic acid induced 14)
- RNH1 (ribonuclease/angiogenin inhibitor 1)
- RRM2 (ribonucleotide reductase regulatory subunit M2)
- SDC2 (syndecan 2)
- WNT5A (Wnt family member 5A)
- XIST (X inactive specific transcript)
